Gene set: TPM3
Species: Homo sapiens
Database: Harmonizome dataset CM4AI KOLF21J CRISPRi Gene Perturbation Atlas
Description: tropomyosin 3. This gene encodes a member of the tropomyosin family of actin-binding proteins. Tropomyosins are dimers of coiled-coil proteins that provide stability to actin filaments and regulate access of other actin-binding proteins. Mutations in this gene result in autosomal dominant nemaline myopathy and other muscle disorders. This locus is involved in translocations with other loci, including anaplastic lymphoma receptor tyrosine kinase (ALK) and neurotrophic tyrosine kinase receptor type 1 (NTRK1), which result in the formation of fusion proteins that act as oncogenes. There are numerous pseudogenes for this gene on different chromosomes. Alternative splicing results in multiple transcript variants. [provided by RefSeq, May 2013] (NCBI Entrez Gene Database, 7170)
Set type: gene perturbation
Association: gene-gene perturbation associations by differential expression of gene A following perturbation of gene B
Measurement: gene expression by RNA-seq

Increased expression (234):
SP7, HNF1B, C8orf74, DYNAP, MYO1G, CPLX4, HLA-DPA1, LDHC, GPAT2, CLEC5A, KHDC3L, CELA2A, ALG10B, FGFR3, TPSD1, GUCY2F, CACNG1, GMFG, TAS1R2, NKX2-8, TRPA1, DDX53, LRRC31, FOXP3, OTOR,
KCNQ1, FEV, SNTN, PIK3R6, CACNA2D4, PSMA8, ALLC, SGCG, DHRS9, GPR37L1, IL17B, WDR64, LMNTD1, TGM6, SLCO1C1, LAMP5, NKX2-5, TACSTD2, TLR4, ADGRE3, SLC46A2, BSND, TFEC, CELF6, AWAT1,
ZIC4, ULBP1, OR56B2, CLEC3A, SYCP2, CD6, GAPDHS, NAPSA, TXLNB, OLAH, TXNDC8, TNFRSF6B, BTC, SIGLEC1, PRR18, NPFF, MUSK, PRR4, CACNG2, TNFSF18, PLXNB3, SLC22A13, PAX4, ZEB2, RAX,
TPTE, TNFSF15, SLC45A2, GSTM5, PROB1, SLC9A3, HCRTR2, APOL4, OLFML1, PLA1A, MEIKIN, MAJIN, IL9R, CRYBA1, SULT1E1, OR52P1, SIGLEC16, PDZRN4, CBY2, ISL2, F2RL2, LMX1B, MPIG6B, SLC6A12, TREH,
CLEC4D, FIBIN, CCDC185, DLX5, CTXND1, WNT1, C1orf232, SLC17A3, GOLGA8K, EXOC1L, GALNTL5, THSD8, SIDT1, LRRN4, GAS2L2, KCNA2, DND1, SLC22A31, CTRB1, MOS, PNMA8C, LGALS12, PRRT1B, KCNA1, AKNAD1,
POTEJ, CPO, SMIM22, MYH1, SPTBN5, CTF1, CYP21A2, GPR35, ALDOB, KCNC2, PLA2G4E, NUTM2D, SPI1, FAM25A, C9orf57, ANKRD33, FZD1, MAPK11, IER5L, APLNR, IGFBP7, PLN, SPANXC, DQX1, TOMT,
HSD17B13, CCN6, TBC1D10C, LCN1, LRRC32, CFAP65, MRLN, NOG, CLRN1, CSTA, OXSM, BRWD1, SAR1B, GPN1, P4HA3, TSKS, NUDT15, CSRNP2, NFX1, POU2F3, TTC16, IRF4, RFX3, CLTC, NPM3,
TEX14, TXNL4A, MBD5, ZNF630, FANCD2, C16orf89, UNC45A, ALDH7A1, PHOX2A, WASHC2A, APOBEC3B, B3GNT9, LBR, UHMK1, C14orf93, ZDHHC19, CCL2, ALG13, GSG1L, IGSF10, KCNH1, SEC31B, ZNF718, NANOS1, FOSL1,
MDK, SMPD2, TM2D2, ATP5F1E, GAR1, CHCHD1, RHOQ, GRB10, ZNF501, ARAP3, MRPL54, TFCP2L1, SEC14L1, RPP21, TAOK2, NPIPA1, LYAR, TCF20, PSMD14, GALNTL6, PHF23, STAU1, FGD4, GDPD5, HDGFL3,
RBM8A, NBDY, URM1, BRD3, IARS2, PLXND1, AXL, RAB42, RARA

Decreased expression (119):
PLAGL2, TMEM221, BEAN1, PCDH19, MDGA1, AP3S1, ALOXE3, TMEM176B, VWA3A, ARHGEF15, BHLHE40, C6orf163, GAB3, CLCNKB, TAS2R46, ADIRF, POPDC2, FAM216B, ACADL, SLC22A9, TMC2, LRRC38, SPATA9, CHRND, SLC2A9,
CDH26, PKD2L1, RIN1, FAM151A, SLC49A3, C20orf204, CIMAP1D, IDI2, C10orf53, INSM1, HTR6, ACTL8, CKM, ITGA11, COX8C, REP15, SEZ6L, ZSCAN25, NGEF, SULT2B1, DPF1, SRP72, C14orf39, DYNC1LI2, PDE9A,
ADAM21, SLC38A12, AP3S2, EHBP1, FUCA1, FANCC, RALYL, DNAJC11, COL21A1, GRIP1, FKBP14, NUP205, ARHGEF11, PHEX, CSGALNACT1, DDX11, EFR3B, SRGAP2C, NFKBIZ, CDCA4, RACGAP1, INSIG1, SORT1, TSPAN12, LRRC17,
TLR3, CNGA1, PRAM1, KEL, ZNF660-ZNF197, FYTTD1, ZNF574, GPR158, STIL, TANC2, SPATA20, CNTD1, ARID5A, SLC44A4, PVALEF, HCN2, DHDH, PAWR, NPIPB4, CHEK1, OFD1, SRPRB, CRIP1, CRHR2, ZNF215,
SDF4, NTN4, FCHO1, TSTD2, CTNND2, LIN9, INCENP, COPS3, INO80C, MOK, TTC27, PSMC1, CRLF3, TTC39A, RFTN1, FTCDNL1, H1-2, HCFC1R1, AGRN
